Organism: Homo sapiens
Source: Harmonizome dataset CMAP Signatures of Differentially Expressed Genes for Small Molecules
Set type: small molecule perturbation
Association: gene-small molecule associations by differential expression of gene following small molecule perturbation
Measurement: gene expression by microarray

Increased expression (99):
- ABCA7 (ATP binding cassette subfamily A member 7)
- ACTL8 (actin like 8)
- ADAM20 (ADAM metallopeptidase domain 20)
- ADAM22 (ADAM metallopeptidase domain 22)
- ADH1B (alcohol dehydrogenase 1B (class I), beta polypeptide)
- APBB2 (amyloid beta precursor protein binding family B member 2)
- ARHGEF9 (Cdc42 guanine nucleotide exchange factor 9)
- ARTN (artemin)
- ARVCF (ARVCF delta catenin family member)
- ATP10A (ATPase phospholipid transporting 10A (putative))
- ATP1A2 (ATPase Na+/K+ transporting subunit alpha 2)
- BCL2L10 (BCL2 like 10)
- CASP10 (caspase 10)
- CATSPERZ (catsper channel auxiliary subunit zeta)
- CD82 (CD82 molecule)
- CDC25A (cell division cycle 25A)
- CDK3 (cyclin dependent kinase 3)
- CEP350 (centrosomal protein 350)
- CLTA (clathrin light chain A)
- COMT (catechol-O-methyltransferase)
- CPB2 (carboxypeptidase B2)
- CPLANE1 (ciliogenesis and planar polarity effector complex subunit 1)
- CSHL1 (chorionic somatomammotropin hormone like 1)
- CYP2C9 (cytochrome P450 family 2 subfamily C member 9)
- DICER1 (dicer 1, ribonuclease III)
- ECPAS (Ecm29 proteasome adaptor and scaffold)
- EDNRB (endothelin receptor type B)
- EDRF1 (erythroid differentiation regulatory factor 1)
- EIF2S2 (eukaryotic translation initiation factor 2 subunit beta)
- EMP3 (epithelial membrane protein 3 (MAM blood group))
- F2RL3 (F2R like thrombin or trypsin receptor 3)
- FGB (fibrinogen beta chain)
- FGD1 (FYVE, RhoGEF and PH domain containing 1)
- FKBP10 (FKBP prolyl isomerase 10)
- FLT3LG (fms related receptor tyrosine kinase 3 ligand)
- FOSL2 (FOS like 2, AP-1 transcription factor subunit)
- FOXL1 (forkhead box L1)
- FZR1 (fizzy and cell division cycle 20 related 1)
- GAD2 (glutamate decarboxylase 2)
- GAL (galanin and GMAP prepropeptide)
- GEM (GTP binding protein overexpressed in skeletal muscle)
- GP1BA (glycoprotein Ib platelet subunit alpha)
- GRIP2 (glutamate receptor interacting protein 2)
- GSPT1 (G1 to S phase transition 1)
- HFE (homeostatic iron regulator)
- HOXA10 (homeobox A10)
- HPX (hemopexin)
- HTR1F (5-hydroxytryptamine receptor 1F)
- IGF2BP3 (insulin like growth factor 2 mRNA binding protein 3)
- INO80B (INO80 complex subunit B)
- ITIH2 (inter-alpha-trypsin inhibitor heavy chain 2)
- KIF21B (kinesin family member 21B)
- KIF25 (kinesin family member 25)
- KLK8 (kallikrein related peptidase 8)
- KMO (kynurenine 3-monooxygenase)
- KRT17 (keratin 17)
- LIN7A (lin-7 cell polarity scaffold A)
- LRRC14 (leucine rich repeat containing 14)
- LRRFIP1 (LRR binding FLII interacting protein 1)
- MAB21L1 (mab-21 like 1)
- MALL (mal, T cell differentiation protein like)
- MFGE8 (milk fat globule EGF and factor V/VIII domain containing)
- MIP (major intrinsic protein of lens fiber)
- MRC2 (mannose receptor C-type 2)
- MYB (MYB proto-oncogene, transcription factor)
- NFATC1 (nuclear factor of activated T cells 1)
- NIPAL3 (NIPA like domain containing 3)
- NOX1 (NADPH oxidase 1)
- NPR3 (natriuretic peptide receptor 3)
- NR2E3 (nuclear receptor subfamily 2 group E member 3)
- NSD3 (nuclear receptor binding SET domain protein 3)
- NXF2 (nuclear RNA export factor 2)
- OR1G1 (olfactory receptor family 1 subfamily G member 1)
- PHTF2 (putative homeodomain transcription factor 2)
- PIGR (polymeric immunoglobulin receptor)
- PLD3 (phospholipase D family member 3)
- POU2F2 (POU class 2 homeobox 2)
- PPEF1 (protein phosphatase with EF-hand domain 1)
- PRAMEF11 (PRAME family member 11)
- PRKCA (protein kinase C alpha)
- PTAFR (platelet activating factor receptor)
- R3HDM1 (R3H domain containing 1)
- RIMS2 (regulating synaptic membrane exocytosis 2)
- RUSC2 (RUN and SH3 domain containing 2)
- SCAPER (S-phase cyclin A associated protein in the ER)
- SEMA4G (semaphorin 4G)
- SERPINA5 (serpin family A member 5)
- SHOX2 (SHOX homeobox 2)
- SLC45A2 (solute carrier family 45 member 2)
- SLC6A16 (solute carrier family 6 member 16)
- SPTBN2 (spectrin beta, non-erythrocytic 2)
- TGM3 (transglutaminase 3)
- TMEM259 (transmembrane protein 259)
- TRAK1 (trafficking kinesin protein 1)
- TSR3 (TSR3 ribosome maturation factor)
- UNC5B (unc-5 netrin receptor B)
- WHRN (whirlin)
- ZNF304 (zinc finger protein 304)
- ZNF384 (zinc finger protein 384)

Decreased expression (98):
ANKZF1, ARC, ASPN, ATXN2, BAHD1, BTF3P12, C10orf95, C1orf21, CD3D, CHAC1, CHST11, CLDN4, CORO2A, CXXC4, DIP2A, ENO2, EPB41L5, ERCC6, ERF, F2R, FBXW7, FLT4, GABPA, GBP2, GPC3,
GPR87, GTF2A1, H2AC17, HIRA, HIVEP3, HMOX1, HOXC8, IL12RB1, IL15RA, INCENP, IRAK4, ITGA3, KCNN4, KDM8, LINC00597, LLPH, LOC729164, LRRC20, LSM14B, MCC, MECR, MED31, METTL25B, NALF1, NBEAL2,
NCALD, NEK11, NOS1AP, OR2F1, P3H1, PACS1, PDIA3, PHACTR4, PHC1, PLD2, PLEKHO2, PMCHL1, POLH, PRELID3A, RCAN3, RPAP2, RPL23AP32, SEMA4A, SFRP5, SPSB1, STAG3L4, SUZ12P1, TAF13, TAOK1, TCTN1,
THBS3, TMEM254, TNKS2, TOM1, TPST2, TRMU, TSPAN1, UNC93B1, USP27X, USP5, VASP, VIM, WDR91, WLS, ZFP30, ZNF204P, ZNF254, ZNF350, ZNF428, ZNF480, ZNF492, ZNF74, ZNF862

Set: metyrapone-6447
